ATXN7L1
Homo sapiens, CM4AI KOLF21J CRISPRi Gene Perturbation Atlas, Harmonizome

Up-regulated genes (221):
ABCC9, ACAN, ACO2, ACP7, ADAM21, ADAMTS13, ADAMTS4, ADRA1B, ADRB3, ALDH1L1, ALDH3A1, ALPK2, ANKRD26, ANKRD31, ANXA1, APLN, APOA5, ARHGAP21, ASL, ASPN, ATP13A4, ATP5F1C, C11orf96, C14orf119, C2,
C5AR2, CA9, CAMKV, CAP1, CATIP, CCDC154, CCDC32, CCNA1, CD3G, CD55, CD96, CDKN2A, CES4A, CFAP157, CHCHD4, CHRNB2, CHST5, CITED2, CLC, CLDN16, CNKSR2, CROCC2, CRYBA1, CX3CR1, DBP,
DERPC, DHRS9, DLX3, DMRT1, DNAJC5G, DNMBP, DRD3, DUSP28, EFCC1, ELAVL1, ENPP3, EXOC3L2, FAM167A, FBN1, FER1L6, FERMT2, FGF9, FLI1, FNDC9, FOXD1, FOXP3, GGN, GJB3, GLIPR1L1, GLOD5,
GOLGA7B, GOLGA8R, GPER1, GPR183, GPX6, GRAP2, GSTP1, GSTT2, GUCY1B1, H1-6, H2BC8, HES2, HGD, HIC1, HMMR, HRC, HSP90AA1, IGFBP7, IGIP, IGSF11, IL11, IL17D, IMPG2, IQCN, IQGAP1,
IRF2BPL, JSRP1, KCNIP2, KCNK15, KRT86, KRTAP5-11, LAMA3, LAMB4, LCN10, LGALS13, LITAFD, LOC124904942, LRRIQ3, MARCOL, MDK, MEOX1, MFSD6, MGST2, MLN, MMP23B, MRC1, MSH4, MUC17, MYL5, MYL9,
MYO7A, NBN, NDRG1, NECTIN4, NKPD1, NPNT, NPY1R, NRDC, NTF4, OR2B6, OR52E4, OR52N2, OR6B1, OR7D2, OSR2, OTOP2, P2RX3, PAMR1, PCDH19, PCDHB12, PCGF1, PDGFRL, PFKFB1, PFN4, PGA5,
PGBDF, PI15, PIGZ, PIH1D2, PKD1L2, PLAUR, PLEKHD1, PLEKHG7, PLEKHH3, PSKH2, PTGER3, PTGIS, RAB44, RAB4B, RASSF6, RBM8A, RLN1, RPS26, RPS7, RUNDC3B, RUVBL2, SBSN, SCUBE3, SEC24C, SFRP5,
SGCZ, SI, SIGLEC7, SLC16A11, SLC22A16, SLC2A2, SLC39A12, SLC46A3, SLC6A3, SLCO1B1, SNTN, SPATA45, SPDEF, STRIT1, TACSTD2, TCEA3, TES, TEX101, TEX35, TEX52, THRSP, TIE1, TMC8, TMEM131, TMEM215,
TMEM229B, TRAPPC14, TTC16, TTPA, TXNRD2, UAP1, UFSP1, VN1R1, VNN2, VTCN1, VWA3A, VWA7, WFDC8, WNT4, ZEB2, ZER1, ZFHX2, ZFP14, ZNF442, ZNF541, ZNF80
